Organism: Homo sapiens
Source: CM4AI KOLF21J CRISPRi Gene Perturbation Atlas, Harmonizome

Up-regulated genes (177):
PCDHA8, PCDHGC4, APOBEC1, CXorf58, ANGPTL8, GSDMA, DNAAF6, IGFBP2, HES2, AXDND1, SCRT1, NDST4, RIN1, CC2D2B, GRXCR2, DNAJC3, ABCA13, PPM1M, PATL2, PNPT1, AKAP9, GRK5, SYTL5, FNDC8, CIMIP4,
TYR, RGS21, ARSI, KLRF1, ADAM18, FITM1, LSP1, FASTKD3, BARX2, OPRK1, PLA2G4E, KCNJ4, NMUR1, TXLNB, C1orf87, ASB5, THEMIS, LY6L, LYL1, LONRF3, ALLC, ACOX2, DTHD1, LSM14A, DBH,
AMBN, STRC, SPOCK1, CFAP126, CIMIP7, IL1R1, SMCO1, IL10RA, PVRIG, LY6K, ALX4, MLLT10, BABAM2, SLCO1B3, GABRR1, FAM161B, RGPD5, SMIM28, C17orf113, LAMP3, GCOM1, SH3BGR, CD38, ITIH3, APOD,
SST, SLC6A19, CCDC38, UNC93A, NACA2, COG5, CXCL16, TMPRSS3, ISL2, PGAP4, ZNF611, KCNS1, PHACTR3, LRRC56, AANAT, CDC14C, NUPR1, SCNN1D, ICAM2, TBPL2, SLC36A2, MMP12, ZNF738, TAL2, LAMTOR2,
SCML4, CSNK2B, OOSP4B, GPR78, GCNT3, SCGN, GGTLC2, SLFNL1, APOA2, CDKN2A, CASQ2, EXOC3L4, XPO7, ZDHHC21, MAGEB17, TDRD1, GGACT, SEMA4A, IKZF4, BHLHE40, TAS2R13, NDUFA1, RASL10A, PRELP, MZB1,
TECRL, OIT3, SLC51B, ZNF766, ARHGDIA, PCDHB11, ITGB4, PGC, BMP6, TSPAN15, CLRN1, KISS1, CDC37, FAM9C, RHOJ, ZNF556, GDI1, RGPD4, ARSH, LPAR5, H3-5, PCDHB6, SHCBP1L, PASD1, LCN1,
GPR132, FOXR1, CLIC6, TKTL1, GPRC5A, DMRT2, OR6B1, COPZ2, CLDN5, GOLGA8T, CIDEA, CFAP68, VWA3B, IL18R1, ANKRD40CL, SLC17A3, MYLK2, CCR6, GML, LGALS2, RFX6, MEIS1, CSNK2A3, DNASE2B, LRCOL1,
GBP6, CYP4A11

Silenced gene: LEAP2
